Organism: Homo sapiens
Source: Enrichr library LINCS L1000 Chem Pert
Set type: genes differentially expressed after treatment with a drug or compound
Resource: https://clue.io/

Up-regulated or higher (81):
- F13A1 (coagulation factor XIII A chain)
- ADAMDEC1 (ADAM like decysin 1)
- BCAS3 (BCAS3 microtubule associated cell migration factor)
- APOD (apolipoprotein D)
- BNIP3L (BCL2 interacting protein 3 like)
- MUC1 (mucin 1, cell surface associated)
- SOD2 (superoxide dismutase 2)
- DEPP1 (DEPP autophagy regulator 1)
- GLUL (glutamate-ammonia ligase)
- IGKV1-5 (immunoglobulin kappa variable 1-5)
- SLC38A2 (solute carrier family 38 member 2)
- HGSNAT (heparan-alpha-glucosaminide N-acetyltransferase)
- CP (ceruloplasmin)
- SERPINF1 (serpin family F member 1)
- DPYSL2 (dihydropyrimidinase like 2)
- GBP2 (guanylate binding protein 2)
- SELENOP (selenoprotein P)
- NDRG1 (N-myc downstream regulated 1)
- CD14 (CD14 molecule)
- OPTN (optineurin)
- APPBP2 (amyloid beta precursor protein binding protein 2)
- ADH1B (alcohol dehydrogenase 1B (class I), beta polypeptide)
- RELN (reelin)
- ITGB4 (integrin subunit beta 4)
- ORAI3 (ORAI calcium release-activated calcium modulator 3)
- IGBP1 (immunoglobulin binding protein 1)
- CALCOCO1 (calcium binding and coiled-coil domain 1)
- KLF9 (KLF transcription factor 9)
- SYNE3 (spectrin repeat containing nuclear envelope family member 3)
- YPEL5 (yippee like 5)
- TPP1 (tripeptidyl peptidase 1)
- ANXA4 (annexin A4)
- TFPI2 (tissue factor pathway inhibitor 2)
- ACKR3 (atypical chemokine receptor 3)
- SETBP1 (SET binding protein 1)
- PNRC1 (proline rich nuclear receptor coactivator 1)
- TSC22D3 (TSC22 domain family member 3)
- GSN (gelsolin)
- SOX4 (SRY-box transcription factor 4)
- GSE1 (Gse1 coiled-coil protein)
- ARMCX1 (armadillo repeat containing X-linked 1)
- REEP5 (receptor accessory protein 5)
- PXDN (peroxidasin)
- FBLN1 (fibulin 1)
- VNN1 (vanin 1)
- TRIM22 (tripartite motif containing 22)
- RARRES2 (retinoic acid receptor responder 2)
- CTSK (cathepsin K)
- FHL1 (four and a half LIM domains 1)
- HP (haptoglobin)
- FAXDC2 (fatty acid hydroxylase domain containing 2)
- GPNMB (glycoprotein nmb)
- SLC16A7 (solute carrier family 16 member 7)
- SERPINA3 (serpin family A member 3)
- DDX17 (DEAD-box helicase 17)
- TPBG (trophoblast glycoprotein)
- SLC24A3 (solute carrier family 24 member 3)
- LEPR (leptin receptor)
- TCEAL4 (transcription elongation factor A like 4)
- TRIM8 (tripartite motif containing 8)
- H3-3B (H3.3 histone B)
- SYBU (syntabulin)
- CAPN1 (calpain 1)
- GPX3 (glutathione peroxidase 3)
- C14orf132 (chromosome 14 open reading frame 132)
- WIPI1 (WD repeat domain, phosphoinositide interacting 1)
- PTPN13 (protein tyrosine phosphatase non-receptor type 13)
- CBLB (Cbl proto-oncogene B)
- IFITM1 (interferon induced transmembrane protein 1)
- FCGBP (Fc gamma binding protein)
- SYNE2 (spectrin repeat containing nuclear envelope protein 2)
- LXN (latexin)
- FCGRT (Fc gamma receptor and transporter)
- ATP9A (ATPase phospholipid transporting 9A)
- CCNG2 (cyclin G2)
- LOC100272216
- DCN (decorin)
- EPAS1 (endothelial PAS domain protein 1)
- CD163 (CD163 molecule)
- CFD (complement factor D)
- BASP1 (brain abundant membrane attached signal protein 1)

Down-regulated or lower (88):
- POLE2 (DNA polymerase epsilon 2, accessory subunit)
- CCNB2 (cyclin B2)
- ANPEP (alanyl aminopeptidase, membrane)
- ODC1 (ornithine decarboxylase 1)
- SLC4A4 (solute carrier family 4 member 4)
- MAPKAPK3 (MAPK activated protein kinase 3)
- GLIPR1 (GLI pathogenesis related 1)
- BUB1 (BUB1 mitotic checkpoint serine/threonine kinase)
- TPX2 (TPX2 microtubule nucleation factor)
- KIF14 (kinesin family member 14)
- EIF5A (eukaryotic translation initiation factor 5A)
- SNRPB (small nuclear ribonucleoprotein polypeptides B and B1)
- PLK1 (polo like kinase 1)
- FOSL1 (FOS like 1, AP-1 transcription factor subunit)
- MCM10 (minichromosome maintenance 10 replication initiation factor)
- NPM1 (nucleophosmin 1)
- TACC3 (transforming acidic coiled-coil containing protein 3)
- CDKN3 (cyclin dependent kinase inhibitor 3)
- LDHB (lactate dehydrogenase B)
- SPATS2L (spermatogenesis associated serine rich 2 like)
- TRIP13 (thyroid hormone receptor interactor 13)
- CEP55 (centrosomal protein 55)
- PHGDH (phosphoglycerate dehydrogenase)
- PARP2 (poly(ADP-ribose) polymerase 2)
- RANBP1 (RAN binding protein 1)
- PBK (PDZ binding kinase)
- MCM5 (minichromosome maintenance complex component 5)
- AMD1 (adenosylmethionine decarboxylase 1)
- BIRC5 (baculoviral IAP repeat containing 5)
- LTF (lactotransferrin)
- CSE1L (chromosome segregation 1 like)
- NCAPG (non-SMC condensin I complex subunit G)
- STEAP1 (STEAP family member 1)
- SET (SET nuclear proto-oncogene)
- FOXM1 (forkhead box M1)
- SPDL1 (spindle apparatus coiled-coil protein 1)
- PHLDA2 (pleckstrin homology like domain family A member 2)
- LBR (lamin B receptor)
- H4C3 (H4 clustered histone 3)
- GAL (galanin and GMAP prepropeptide)
- QDPR (quinoid dihydropteridine reductase)
- EMX2 (empty spiracles homeobox 2)
- CCNA2 (cyclin A2)
- NEK2 (NIMA related kinase 2)
- MALL (mal, T cell differentiation protein like)
- CXCL14 (C-X-C motif chemokine ligand 14)
- CKS2 (CDC28 protein kinase regulatory subunit 2)
- CDC20 (cell division cycle 20)
- DLGAP5 (DLG associated protein 5)
- HJURP (Holliday junction recognition protein)
- AURKA (aurora kinase A)
- GPI (glucose-6-phosphate isomerase)
- PRPF4 (pre-mRNA splicing tri-snRNP complex factor PRPF4)
- CYCS (cytochrome c, somatic)
- CDC25A (cell division cycle 25A)
- MCM4 (minichromosome maintenance complex component 4)
- CENPN (centromere protein N)
- TUBB4B (tubulin beta 4B class IVb)
- BUD23 (BUD23 rRNA methyltransferase and ribosome maturation factor)
- KIF20A (kinesin family member 20A)
- PHLDA1 (pleckstrin homology like domain family A member 1)
- ANP32E (acidic nuclear phosphoprotein 32 family member E)
- SPP1 (secreted phosphoprotein 1)
- SRM (spermidine synthase)
- PRC1 (protein regulator of cytokinesis 1)
- AQP3 (aquaporin 3 (Gill blood group))
- FEN1 (flap structure-specific endonuclease 1)
- ATF5 (activating transcription factor 5)
- CDC6 (cell division cycle 6)
- NPY (neuropeptide Y)
- DBF4 (DBF4-CDC7 kinase regulatory subunit)
- S100A2 (S100 calcium binding protein A2)
- BAG2 (BAG cochaperone 2)
- CDH2 (cadherin 2)
- PSAT1 (phosphoserine aminotransferase 1)
- GTSE1 (G2 and S-phase expressed 1)
- SCML1 (Scm polycomb group protein like 1)
- UBE2S (ubiquitin conjugating enzyme E2 S)
- DTL (denticleless E3 ubiquitin protein ligase adapter)
- NOP56 (NOP56 ribonucleoprotein)
- SHCBP1 (SHC binding and spindle associated 1)
- MYBL2 (MYB proto-oncogene like 2)
- NKX3-1 (NK3 homeobox 1)
- APOBEC3B (apolipoprotein B mRNA editing enzyme catalytic subunit 3B)
- TTK (TTK protein kinase)
- HSP90AA1 (heat shock protein 90 alpha family class A member 1)
- HSPD1 (heat shock protein family D (Hsp60) member 1)
- CENPA (centromere protein A)

Gene list: LJP006 MCF10A 24H-GDC-0941-3.33
